# Hues8 Tet1 Tko Hescs GSE89726 1

Organism: Homo sapiens
Source: Enrichr library RNAseq Automatic GEO Signatures Human
Set type: genes differentially expressed between conditions of a GEO RNA-seq study

Up-regulated or higher (250):
AC007325.2, ACSM4, ADAMTS9, ADGRV1, AGBL4, ALPG, ALPK2, ALX1, ANKRD1, ANXA2R, APBA1, APLNR, APOA1, ARHGEF25, B3GNT9, B4GALNT1, BMP2, BMP4, BMP5, BTNL9, C1QL4, CA10, CA4, CAMK2D, CCKBR,
CCL2, CCN4, CCND2, CCR8, CD48, CD69, CDHR1, CEACAM7, CER1, CFAP95, CHKB-CPT1B, CHRD, CLMP, CNIH3, CNTFR, CNTNAP1, COL6A6, COLEC12, COMP, CPXM1, CST1, CST2, CXCL16, CXCR4, DAZL,
DIO3, DKK1, DKK4, DMRT2, DNAJC15, DPPA3, DUOX1, DUOX2, DUOXA1, DUOXA2, EBF4, ECM1, EGFLAM, ELAVL3, ELMOD1, ENC1, EOMES, EPCAM, EPHA3, EPHA4, EPHB3, EPOP, ESAM, ETS1, EVX1,
FABP7, FAM89A, FBXL8, FGF17, FLRT2, FLRT3, FN1, FOXA2, FOXC1, FOXF1, FOXK1, FSHR, GAD1, GAD2, GASK1B, GATA3, GATA4, GATA6, GIMAP4, GUCY1A1, GVINP2, HABP2, HAND1, HAPLN1, HAS2,
HES2, HLX, HNF1B, HOXA1, HOXA7, HOXB13, HOXB2, HOXB3, HOXC13, HOXC4, HSF4, IFI16, IGF2, IL18R1, IL7R, IRX6, JAML, KAZALD1, KCNA5, KCNAB3, KCNC1, KCNJ5-AS1, KCNK10, KDM6B, KITLG,
KLF4, LAMB1, LGR5, LHFPL2, LHX1, LIFR, LRRC3B, LUM, MACROH2A2, MAL, MEIS3, MEX3A, MEX3B, MFAP3L, MGARP, MIR9-1HG, MIXL1, MLLT6, MLNR, MMP28, MN1, MRPL50P1, MSX2, MTSS1, MYL4,
MYO5B, NAV3, NEB, NID2, NIN, NKX3-2, NLRP10, NOL3, NOS1, NR0B1, NR5A1, NRGN, NTRK1, OLIG2, OSR1, OTOP1, OTX1, P3H3, PARM1, PAX2, PAX5, PCDH10, PCDH18, PCDH19, PCDH20,
PCDH7, PCDHB12, PCDHGB7, PCDHGC4, PEAR1, PHOX2A, PLAGL1, PLCH1, PLPP4, PLXNA2, PMP2, PMP22, POSTN, PRAC1, PRAC2, PRDX1P1, PROKR1, PRTG, REL, RHOBTB3, RHOXF1P1, RNF152, RNF39, RP11-5A19.5, RSPO1,
RSPO2, RSPO3, RTN4RL1, RYR2, S1PR3, SCN4B, SCNN1B, SEPTIN6, SHANK1, SLC17A6, SLC26A10P, SLC39A2, SLC40A1, SLC8A2, SLITRK1, SLPI, SMIM43, SMYD2, SNAI2, SOCS2, SOX17, SP5, SP6, SRCIN1, ST8SIA4,
TBC1D9, TBX15, TBX20, TBX4, TBXT, TCIM, TGFBR3, TLX1, TLX2, TM4SF1, TMCC3, TMEFF2, TMEM255A, TMT1A, TRADD, TTC3, TTN, UCP1, USP3, WLS, WNT8A, WT1, ZBTB10, ZDBF2, ZNF703

Down-regulated or lower (250):
FAR2P2, HNMT, GCM2, COL16A1, AGMO, SOX10, FBXO4, ZNF878, PRSS41, RP11-157G21.2, JPH4, CNTN2, LINC02572, ARHGAP4, ZNF132, STC1, OR3A2, GRM1, RBPJL, TTC22, ZNF585B, PHETA2, CRISP2, PPATP1, IAH1,
DRC11, MROH3P, PIWIL2, C11orf52, SOX30, LCTL, LRRC61, MTMR11, C17orf107, PCDHGA11, CTD-2537I9.19, LEFTY2, EMC10, TMIGD3, FUCA2, DENND2D, PKIB, NAP1L5, REG1A, KCTD14, LGALS1, RCN3, ICAM1, GSTM1, TCEAL7,
SLC2A14, PRSS3, FAR2P1, PDE2A, CSRP1, RP11-281O15.7, C1RL, RIBC2, HJV, ZFP92, CYTL1, CLDN4, ZNF876P, SLC7A4, HBE1, LDHC, PRSS22, RP11-798K23.5, OR7E47P, SYNE4, TCEAL5, NRN1L, ANO9, MT1H, HSPB2-C11orf52,
MLKL, RGS16, NAALADL1, ZP3, GHDC, CIDEB, HSF5, DNAJA4, CTSF, TMSB15A, SELENBP1, MGST2, TSGA10IP, GSTM5, TRPM2, MALL, ANKRD35, CLDN11, VSTM5, ZNF44, ZXDA, SCML2P1, PF4V1, TDRD1, KHSRPP1,
DUSP23, GALNT5, PLEK2, CHRNA4, AC009237.8, SLC6A8, EMILIN1, SLC30A8, F7, DOCK2, SYT5, DCDC2C, ZBTB45P1, CHP2, KLF2P4, HORMAD2, SPOCK2, RGN, GSDMD, KRT7, COLEC11, RNASEL, ALOX12P2, MYOZ1, TNNC2,
ZBED10P, IZUMO2, C1R, NLGN3, CEND1, TOR4A, CD177, RIPOR3, SEC14L4, HSPB2, CGAS, RBM46, CCNP, GJA4, ASB2, STAR, FAM107A, NKX6-2, CNN2P1, FAR2P3, PHYHIP, NNAT, ACRBP, RP11-163O19.8, TSPYL5,
PCOLCE, RASIP1, FOXRED2, DUSP2, PSMD5, IKBKE, MUC12, LGALS7B, GSTT2B, PDCD6IPP2, SLFN13, SCG5, CATSPER4, ZDHHC19, NAP1L6P, DPEP3, SLC13A3, BCL2L10, PTPN20, PAH, POU3F4, C12orf56, PF4, SLC17A9, XAGE2,
CRYGD, DYNLT5, ACP5, LTF, MAOA, CTHRC1, CRYGEP, F13A1, BHMT2, CFAP300, CSDC2, WDR76, CST6, TCL1A, MX2, MAP3K7CL, PON1, HENMT1, GRIK5, TUBB8P7, LIPE, CRABP1, MT1G, KRT222, PRDM16,
ADGRA1, LLNLF-187D8.1, ZNF354C, PWWP3B, SIT1, PDE6G, MAPK13, SPIB, PINLYP, EIF4A2P1, PKP1, S100Z, RP11-545A16.3, NPFFR2, MATN4, OXCT2, QNG1, THBS2, ECHDC3, GRIN1, EID3, KCNE5, LSMEM2, GARIN5A, MEIS3P2,
SAGE1, ENPP2, PNCK, CCL28, ZMAT4, FAM228A, C1GALT1C1L, PMEL, NKAPL, LRRC37A6P, DND1, PRTN3, BHLHA9, TSPO, SLC9A7P1, NR1I2, CILP2, PRPH2, TBXA2R, PRSS21, SMIM10, SERPINB1, TULP1, AK7, AC131097.4

Study: GSE89726
